Gene list: CRCGN016_MCF10A.TP53.M_24H:M06
Species: Homo sapiens
Database: Harmonizome dataset Carcinogenome Chemical Perturbation Carcinogenicity Signatures
Description: bis(chloromethyl) ether 11.14 um perturbation at 24 h in MCF10A.TP53.M (Carcinogenome)
Set type: small molecule perturbation
Association: gene-small molecule perturbation associations by differential expression of gene following small molecule perturbation
Measurement: gene expression by L1000 assay

Increased expression (8):
- SSBP2 (single stranded DNA binding protein 2)
- C2CD2 (C2 calcium dependent domain containing 2)
- CARMIL1 (capping protein regulator and myosin 1 linker 1)
- BAMBI (BMP and activin membrane bound inhibitor)
- DENND2D (DENN domain containing 2D)
- CASP7 (caspase 7)
- TXNL4B (thioredoxin like 4B)
- PACSIN3 (protein kinase C and casein kinase substrate in neurons 3)

Decreased expression (7):
- HMG20B (high mobility group 20B)
- COTL1 (coactosin like F-actin binding protein 1)
- LAP3 (leucine aminopeptidase 3)
- PRCP (prolylcarboxypeptidase)
- KRT14 (keratin 14)
- MT1X (metallothionein 1X)
- SUPV3L1 (Suv3 like RNA helicase)
